Organism: Homo sapiens
Source: Enrichr library LINCS L1000 Chem Pert
Set type: genes differentially expressed after treatment with a drug or compound
Resource: https://clue.io/

Up-regulated or higher (41):
ACTG2, ADGRE5, AQP3, ATMIN, BMP4, CCNG1, CD163, CD44, CDH3, CDKN1A, CELF2, DAPK1, DDB2, DENND2D, DSE, ECM1, GDF15, GJA1, GULP1, IGFBP2, JAG1, LGMN, LGR4, LYN, MAOA,
MARCKS, MFAP5, MKNK1, MMP1, MYL9, PLK2, RPS27L, SAT1, SELENBP1, SERPINB5, SESN1, SH3BGRL, TFPI, TNFRSF10B, YBX3, ZMAT3

Down-regulated or lower (42):
- PBK (PDZ binding kinase)
- AKR1B1 (aldo-keto reductase family 1 member B)
- BRCA1 (BRCA1 DNA repair associated)
- BIRC5 (baculoviral IAP repeat containing 5)
- MDK (midkine)
- HSPA8 (heat shock protein family A (Hsp70) member 8)
- AKR1C1 (aldo-keto reductase family 1 member C1)
- PLK1 (polo like kinase 1)
- DCK (deoxycytidine kinase)
- BACE2 (beta-secretase 2)
- MELK (maternal embryonic leucine zipper kinase)
- CENPU (centromere protein U)
- NCAPG (non-SMC condensin I complex subunit G)
- CXCL13 (C-X-C motif chemokine ligand 13)
- STMN1 (stathmin 1)
- MYBL2 (MYB proto-oncogene like 2)
- CD24 (CD24 molecule)
- SIK1 (salt inducible kinase 1)
- AURKA (aurora kinase A)
- TMPO (thymopoietin)
- KIF18B (kinesin family member 18B)
- LPL (lipoprotein lipase)
- JUN (Jun proto-oncogene, AP-1 transcription factor subunit)
- MCM7 (minichromosome maintenance complex component 7)
- DBF4 (DBF4-CDC7 kinase regulatory subunit)
- CENPA (centromere protein A)
- SUV39H1 (SUV39H1 histone lysine methyltransferase)
- KLK11 (kallikrein related peptidase 11)
- CEP55 (centrosomal protein 55)
- SLC1A4 (solute carrier family 1 member 4)
- AURKB (aurora kinase B)
- MYBL1 (MYB proto-oncogene like 1)
- EFEMP1 (EGF-like fibulin extracellular matrix protein 1)
- CCNA2 (cyclin A2)
- NUSAP1 (nucleolar and spindle associated protein 1)
- PDGFA (platelet derived growth factor subunit A)
- DLK1 (delta like non-canonical Notch ligand 1)
- RPL39L (ribosomal protein L39 like)
- SPP1 (secreted phosphoprotein 1)
- STC2 (stanniocalcin 2)
- UBE2C (ubiquitin conjugating enzyme E2 C)
- CDCA4 (cell division cycle associated 4)

Set: LJP006 LNCAP 24H-AZD-7762-0.37
